Organism: Homo sapiens
Source: Enrichr library LINCS L1000 Chem Pert
Set type: genes differentially expressed after treatment with a drug or compound
Resource: https://clue.io/

Up-regulated or higher (36):
HOXB2 INSM1 LCN2 CXCL1 LOC100505650 ACSL1 BIRC3 GC SCGB2A1 GPNMB CHN1 MMP7 RBP4 TGM2 CXCL5 ITIH5 SCD FASN WWC1 SNAP25 S100A2 TNFSF10 ASRGL1 BHLHE41 WFDC2
PAPSS2 HOOK2 WASF3 COL11A1 HOXB7 MMD TACSTD2 UGCG TBC1D9 KCNJ15 MUC16

Down-regulated or lower (46):
- HLA-DQB1 (major histocompatibility complex, class II, DQ beta 1)
- CD55 (CD55 molecule (Cromer blood group))
- DMD (dystrophin)
- IGHM (immunoglobulin heavy constant mu)
- GATA3 (GATA binding protein 3)
- CXCL9 (C-X-C motif chemokine ligand 9)
- TAL1 (TAL bHLH transcription factor 1, erythroid differentiation factor)
- SIRT3 (sirtuin 3)
- F2R (coagulation factor II thrombin receptor)
- CD9 (CD9 molecule)
- CPS1 (carbamoyl-phosphate synthase 1)
- SELENBP1 (selenium binding protein 1)
- XPO7 (exportin 7)
- HLA-DQA1 (major histocompatibility complex, class II, DQ alpha 1)
- SERPINI1 (serpin family I member 1)
- LIMCH1 (LIM and calponin homology domains 1)
- ADD3 (adducin 3)
- MAP7 (microtubule associated protein 7)
- ZG16 (zymogen granule protein 16)
- AIF1 (allograft inflammatory factor 1)
- ADH5 (alcohol dehydrogenase 5 (class III), chi polypeptide)
- TM4SF1 (transmembrane 4 L six family member 1)
- GBP1 (guanylate binding protein 1)
- HOPX (HOP homeobox)
- CKB (creatine kinase B)
- GAL (galanin and GMAP prepropeptide)
- COL3A1 (collagen type III alpha 1 chain)
- SELENOP (selenoprotein P)
- CXCL10 (C-X-C motif chemokine ligand 10)
- H1-0 (H1.0 linker histone)
- DTNA (dystrobrevin alpha)
- RBP1 (retinol binding protein 1)
- KIF5C (kinesin family member 5C)
- IGFBP2 (insulin like growth factor binding protein 2)
- CCND2 (cyclin D2)
- ERBB2 (erb-b2 receptor tyrosine kinase 2)
- NID2 (nidogen 2)
- TFPI (tissue factor pathway inhibitor)
- TFDP2 (transcription factor Dp-2)
- HEPH (hephaestin)
- RGS5 (regulator of G protein signaling 5)
- IFITM1 (interferon induced transmembrane protein 1)
- NES (nestin)
- IGHD (immunoglobulin heavy constant delta)
- PLS3 (plastin 3)
- ITM2A (integral membrane protein 2A)

Gene list: LJP005 HS578T 3H-enzastaurin-0.37
